Digitoxin_NCI-H1792
Homo sapiens, Harmonizome dataset Tahoe Therapeutics Tahoe 100M Perturbation Atlas

Digitoxin perturbation in NCI-H1792 cell line (Tahoe Therapeutics)

Set type: drug perturbation
Association: gene-drug perturbation associations by differential expression of gene following drug perturbation
Measurement: gene expression by RNA-seq

Increased expression (100):
- HSP90B1 (heat shock protein 90 beta family member 1)
- PCBP2 (poly(rC) binding protein 2)
- FNDC3B (fibronectin type III domain containing 3B)
- NAMPT (nicotinamide phosphoribosyltransferase)
- RBM39 (RNA binding motif protein 39)
- GRB10 (growth factor receptor bound protein 10)
- HSPA5 (heat shock protein family A (Hsp70) member 5)
- USP34 (ubiquitin specific peptidase 34)
- UBC (ubiquitin C)
- CD44 (CD44 molecule (IN blood group))
- STC1 (stanniocalcin 1)
- AKAP13 (A-kinase anchoring protein 13)
- SMAD3 (SMAD family member 3)
- GOLGA4 (golgin A4)
- RICTOR (RPTOR independent companion of MTOR complex 2)
- SOD2 (superoxide dismutase 2)
- RBPJ (recombination signal binding protein for immunoglobulin kappa J region)
- ATP13A3 (ATPase 13A3)
- FAM13A (family with sequence similarity 13 member A)
- UBA6 (ubiquitin like modifier activating enzyme 6)
- HSP90AB1 (heat shock protein 90 alpha family class B member 1)
- KYNU (kynureninase)
- TRIO (trio Rho guanine nucleotide exchange factor)
- SIPA1L1 (signal induced proliferation associated 1 like 1)
- PID1 (phosphotyrosine interaction domain containing 1)
- HIF1A (hypoxia inducible factor 1 subunit alpha)
- PDE4D (phosphodiesterase 4D)
- KDM2A (lysine demethylase 2A)
- SRGAP1 (SLIT-ROBO Rho GTPase activating protein 1)
- CSGALNACT1 (chondroitin sulfate N-acetylgalactosaminyltransferase 1)
- NAV2 (neuron navigator 2)
- EFNA5 (ephrin A5)
- SPAG9 (sperm associated antigen 9)
- FN1 (fibronectin 1)
- ABCA1 (ATP binding cassette subfamily A member 1)
- ITGA2 (integrin subunit alpha 2)
- TM4SF1 (transmembrane 4 L six family member 1)
- ZEB2 (zinc finger E-box binding homeobox 2)
- DSCAM (DS cell adhesion molecule)
- ITGB1 (integrin subunit beta 1)
- PTGS2 (prostaglandin-endoperoxide synthase 2)
- KDM3A (lysine demethylase 3A)
- EEF2 (eukaryotic translation elongation factor 2)
- P4HB (prolyl 4-hydroxylase subunit beta)
- HNRNPU (heterogeneous nuclear ribonucleoprotein U)
- SDK1 (sidekick cell adhesion molecule 1)
- PDIA3 (protein disulfide isomerase family A member 3)
- NGLY1 (N-glycanase 1)
- PTPN12 (protein tyrosine phosphatase non-receptor type 12)
- ENO1 (enolase 1)
- WAC (WW domain containing adaptor with coiled-coil)
- CNOT2 (CCR4-NOT transcription complex subunit 2)
- APP (amyloid beta precursor protein)
- STRN3 (striatin 3)
- PARD3 (par-3 family cell polarity regulator)
- SIK3 (SIK family kinase 3)
- PSD3 (pleckstrin and Sec7 domain containing 3)
- OGA (O-GlcNAcase)
- DOCK5 (dedicator of cytokinesis 5)
- ESYT2 (extended synaptotagmin 2)
- ITPR1 (inositol 1,4,5-trisphosphate receptor type 1)
- OXSR1 (oxidative stress responsive kinase 1)
- NFAT5 (nuclear factor of activated T cells 5)
- RNF145 (ring finger protein 145)
- PIAS2 (protein inhibitor of activated STAT 2)
- AGAP1 (ArfGAP with GTPase domain, ankyrin repeat and PH domain 1)
- BASP1 (brain abundant membrane attached signal protein 1)
- HMGA2 (high mobility group AT-hook 2)
- HNRNPA1 (heterogeneous nuclear ribonucleoprotein A1)
- AHR (aryl hydrocarbon receptor)
- RUNX2 (RUNX family transcription factor 2)
- MAP4K4 (mitogen-activated protein kinase kinase kinase kinase 4)
- ELL2 (elongation factor for RNA polymerase II 2)
- MYO1B (myosin IB)
- VMP1 (vacuole membrane protein 1)
- FLNB (filamin B)
- ARHGEF12 (Rho guanine nucleotide exchange factor 12)
- MTSS1 (MTSS I-BAR domain containing 1)
- NBAS (NBAS subunit of NRZ tethering complex)
- RAB8B (RAB8B, member RAS oncogene family)
- FAM107B (family with sequence similarity 107 member B)
- HELZ (helicase with zinc finger)
- PRRC2C (proline rich coiled-coil 2C)
- NRP1 (neuropilin 1)
- DPYSL3 (dihydropyrimidinase like 3)
- GPRC5A (G protein-coupled receptor class C group 5 member A)
- JARID2 (jumonji and AT-rich interaction domain containing 2)
- LMAN1 (lectin, mannose binding 1)
- DYRK1A (dual specificity tyrosine phosphorylation regulated kinase 1A)
- CD109 (CD109 molecule)
- KMT2C (lysine methyltransferase 2C)
- PKM (pyruvate kinase M1/2)
- HDLBP (high density lipoprotein binding protein)
- PPFIBP1 (PPFIB scaffold protein 1)
- TNIP1 (TNFAIP3 interacting protein 1)
- MAP3K2 (mitogen-activated protein kinase kinase kinase 2)
- NEDD4L (NEDD4 like E3 ubiquitin protein ligase)
- UBR5 (ubiquitin protein ligase E3 component n-recognin 5)
- KIF5B (kinesin family member 5B)
- SEC23A (SEC23 homolog A, COPII component)

Decreased expression (100):
GAPDH, TMSB10, RPLP1, FTL, PTMA, RPS19, MT2A, RPL35A, RPL34, RPS29, VIM, RPS6, RPS8, RPS21, TPT1, RPLP2, RPL36, RPLP0, RPL9, RPL32, RPL23, RPL11, RPS13, IER3, RPL37A,
RPL31, GPC6, RPS3, RPL12, MARCKS, RPS12, RPS23, RPL37, EGR1, RPL19, RPL5, RPS16, EIF1, COXFA4L3, RPS24, LOC102724023, RPL17-C18orf32, S100A9, DDIT3, RPS27, SLC38A1, RPS17, RPL28, RPL18, S100A6,
RPL38, RPS25, RAD51B, STAT1, RPS14, RPL26, RPS27A, RPS5, S100A10, ACTG1, RPL13A, RPL7A, RAB7A, RPS11, HMGA1, RPS10, HLA-B, PITPNC1, RPL27A, RPL36A, RACK1, ATP5MC2, FTH1, RPS20, RABGEF1,
TIMP1, NME2, RPL30, NFKBIZ, NTN4, RPL36AL, RPL8, RPL27, RPL7, RPL35, PAPPA, LGALS1, SAMD9, SERPINE2, CYP1B1, INSIG1, COX4I1, KLF6, KCTD16, LOX, IGFBP3, CXCL3, SERPINB1, SRGN, COXFA4
